Organism: Homo sapiens
Source: KnockTF
Method: differential expression after knockdown or knockout of a transcription factor or cofactor; direction is not given

Most changed genes, in the source's order (500):
PPEF2, ZNF660, C1orf220, MAGEB18, OLIG3, SUSD5, KCNQ1DN, SAGE1, KIF2B, CES5A, SCG3, LHX8, PDE6C, C7orf57, SLITRK1, RHBG, TCAM1P, CDC14C, ZNF426, NTRK1, PTGS2, CDY1, CFH, PPY, IFI44L,
SIAH3, GNG8, BTBD18, PSORS1C1, CD300LD-AS1, CALY, SPTBN5, S100Z, PCK1, TXK, DPY19L2P4, PRDM7, PRDM14, SLC19A4P, SVOPL, PCDHGB6, OR51M1, GPR84, CCR10, ZBED2, RFPL1, RGS18, LHFPL3, TLX1, ATP8B4,
CAGE1, PTPRH, VN1R5, MRGPRF, LRRC18, PDE6H, PNOC, GPRC6A, GCM1, PHYHIP, C8G, IL3, TMEM26, CFAP70, CCDC27, ZNF90, DEFB129, C11orf42, LOC100287704, CETP, DNALI1, ADAMTS14, IL17RE, TBC1D10C, MICAL1,
FGF19, SRY, ANXA10, GPR183, FTHL17, KCNE5, DNAH8, GRK7, SMCR5, SPRNP1, GADL1, IFIT1, BTN1A1, GUSBP1, DSG4, RGS7BP, ADRA2A, ASGR1, PSORS1C3, ISX, OR3A3, CSTL1, PABPC5, SLC18A1, FGR,
TRIM58, SLC43A3, KIRREL3, REDIC1, PRAMEF10, ARHGAP28, ZCWPW2, TUBA8, MIRLET7D, OR5E1P, SEL1L2, ACOT6, CYP2C19, ODAM, OR12D3, IFNW1, CHAT, SLC4A3, TMCO2, TNNI3, ANGPTL6, CFAP20DC, LOC100130331, DPPA2, WNT9B,
IAPP, ISLR2, LOC100268168, HOXA2, RBP4, LIN28B, CCDC81, QRFPR, SYN3, CCDC70, HEPACAM2, NBL1, SRRM5, TRAT1, LRRTM2, TAS2R7, IL21, SORCS3, DTHD1, FAM124B, C9orf163, KERA, REN, ESAM, KRT1,
PPP1R14A, FBXL22, KRTAP4-4, PKHD1L1, TRPM5, C1QTNF2, HHIPL2, RASGEF1C, SLC17A3, RASL12, RBPJL, DLX5, PRSS27, OR6B1, BTNL8, TAS2R16, C9, BEND5, DMRTA2, IMPG1, COX6B2, C4BPA, SNAI2, JAML, OPRD1,
PTH2R, IRGM, CNN1, KCNJ13, LRRC31, REG1CP, VSIG4, FCGR3B, ABCC12, CAV1, CLMB, DUOX2, TYROBP, KRT25, GNG11, AOC3, MAGEL2, MAP1LC3B2, ZNF417, CHRNB4, FSCB, SPIC, PEG3-AS1, PCOLCE, C10orf71,
BEST4, MACF1, ZNF804B, PPARGC1A, IFNA21, IL22RA1, SERPINB4, HLA-DQA1, S100A3, SLC7A7, ENPP6, KRTAP19-1, GABRA6, NEUROG2, RANBP3L, GRIA1, WNT1, ICAM5, KRT71, PDILT, PCSK2, BIN2, COLCA1, HSF5, DEFB125,
OGN, TAS2R1, FNDC1, VPREB1, PAGE5, NCF2, PROK2, PRSS36, ANKRD2, MTNR1A, SPZ1, LBH, HTR5A, CDR1, GTF2IRD2B, STK31, C22orf15, LY6S-AS1, SELP, XCL1, PSTPIP1, ELMO1, MAGEC3, DCST1, HEMGN,
SLC26A8, SPTBN2, LINC01551, GAGE1, TRPC3, CXCR2, USH2A, ST6GALNAC1, FSTL5, C4BPB, PIK3CD-AS1, ZSWIM2, OPCML, FAM47A, GCGR, RAB40A, CLUL1, KLRC3, CYP2F1, WFDC5, ZNF705G, TRHDE, ULBP1, PLA2G4A, VWA5B1,
HYAL4, IL26, SPINT3, PF4V1, SERPINF2, RNF215, CCL2, ZNF883, GNMT, CRYBA1, KRT4, MIA2, POU5F1P3, IFNA17, CPNE5, MYH6, ZDHHC15, IDI2, CDH9, TSPYL6, SERPINA3, CFHR3, GPR45, ANKLE1, ZNF382,
MGC27382, FMO6P, TMEM200A, SEMG2, SMAD9, LYZL1, SLC5A4, SYCN, CCR8, RERGL, GPR17, SNAP91, SCGB1A1, MS4A5, LOC100128164, CSNK1A1P1, ARHGEF25, TRIM40, PRDM13, GML, HMGB4, CYP4F8, CCL27, CHCT1, HHATL,
TBX22, SALL1, EBLN2, ASB15, PCDHB12, ASIP, RTN4RL2, OR7A17, SIM1, KAAG1, SMC1B, CST8, KCNJ2, CFP, ASB5, PCDHGA8, CCL23, CDH13, F10, TNF, CXorf65, GRIA4, IFNA2, ZNF831, CTSG,
EPHX2, LRRN1, C1orf87, GPX7, TSSK1B, LINC01553, ARSL, LRRC3B, CCL24, TMEM100, IL13RA2, SAXO1, PDZD9, NRIP2, DGCR5, GPR25, NRG4, DKFZp434L192, KLHL32, FGF10, IL40, GRM2, TEK, PCDH15, PCSK1,
KRTAP5-2, MARCO, CACNG1, CBX8, LOC100130452, DEFB132, SLITRK5, GSG1, PASD1, MSTN, IFI27, FETUB, CLEC4A, NR2E1, SPACA3, CLRN1, WFDC6, TPSB2, XKR4, DPEP3, BMP10, GPR34, ORM1, LOC441666, DENND1C,
CRYGA, SLC17A2, MAT1A, PNLDC1, DNM1P35, ANXA1, NPTX2, BRME1, CD96, PAEP, CKMT2, SYCP1, KRT32, YJEFN3, IFNK, ADAM7, MAGEA12, FAM131C, SLC28A2, KLHL1, IRGC, SEMG1, SPP2, CNDP1, FAM9A,
CALHM3, LY75, NLRP11, CD300LF, SLC6A12, C3, ALOX15B, FBLN7, CFAP47, XAGE3, REG3G, DBIL5P, UPK1A, FLJ13224, GARIN1B, PCP2, SLC35F4, HSPB7, PTH, MX1, RAPGEFL1, TIFAB, SIT1, PYY2, FABP4,
SRPK3, CCDC102B, CABP1, MYH15, SPINK13, CAPSL, CNGA3, ANP32D, SLC6A1, ATCAY, SLC2A2, NYNRIN, LOC100129917, GNG13, FEV, SNORA37, MMP12, ZNF439, SLC9A2, WDR97, FGF20, REG3A, SLC25A18, IGLL5, SDHAF3,
RTP3, MT1M, LCN1, LOC400655, USP44, PLPPR3, MYL7, ASS1, LOC283731, RNASE1, ZBTB22, ABCC6P1, NEFH, SERPIND1, RAB4B, KCNH3, ZNF717, NUDT11, LANCL3, TRIM22, PROP1, HMX1, BPESC1, CHIA, PNLIPRP2

Perturbed factor: BRCA1 (DataSet_03_308)
